bupropion-3180
Homo sapiens, Harmonizome dataset CMAP Signatures of Differentially Expressed Genes for Small Molecules

Set type: small molecule perturbation
Association: gene-small molecule associations by differential expression of gene following small molecule perturbation
Measurement: gene expression by microarray

Increased expression (98):
- ABCC3 (ATP binding cassette subfamily C member 3)
- ADCK2 (aarF domain containing kinase 2)
- ADRA1A (adrenoceptor alpha 1A)
- ALDH6A1 (aldehyde dehydrogenase 6 family member A1)
- ALDOB (aldolase, fructose-bisphosphate B)
- ANTXR1 (ANTXR cell adhesion molecule 1)
- AP4E1 (adaptor related protein complex 4 subunit epsilon 1)
- APAF1 (apoptotic peptidase activating factor 1)
- APBA3 (amyloid beta precursor protein binding family A member 3)
- ARHGEF11 (Rho guanine nucleotide exchange factor 11)
- ARPIN (actin related protein 2/3 complex inhibitor)
- ARTN (artemin)
- BTN3A3 (butyrophilin subfamily 3 member A3)
- BUD31 (BUD31 spliceosome associated protein)
- C1orf21 (chromosome 1 open reading frame 21)
- C1RL (complement C1r subcomponent like)
- CA5B (carbonic anhydrase 5B)
- CACNG1 (calcium voltage-gated channel auxiliary subunit gamma 1)
- CARTPT (CART prepropeptide)
- CASP2 (caspase 2)
- CASP4 (caspase 4)
- CCDC30 (coiled-coil domain containing 30)
- CD1A (CD1a molecule)
- CD1B (CD1b molecule)
- CD22 (CD22 molecule)
- CD6 (CD6 molecule)
- CILP (cartilage intermediate layer protein)
- CLDN17 (claudin 17)
- CLTA (clathrin light chain A)
- COLGALT2 (collagen beta(1-O)galactosyltransferase 2)
- CRYBA2 (crystallin beta A2)
- CTNNA2 (catenin alpha 2)
- DSC2 (desmocollin 2)
- DTNA (dystrobrevin alpha)
- DUSP6 (dual specificity phosphatase 6)
- EGFR (epidermal growth factor receptor)
- EVI2B (ecotropic viral integration site 2B)
- FBXL7 (F-box and leucine rich repeat protein 7)
- FBXW10B (F-box and WD repeat domain containing 10B)
- FGF12 (fibroblast growth factor 12)
- FKBP10 (FKBP prolyl isomerase 10)
- FLJ11292
- GH1 (growth hormone 1)
- GLS (glutaminase)
- GPR21 (G protein-coupled receptor 21)
- GPR85 (G protein-coupled receptor 85)
- GRM7 (glutamate metabotropic receptor 7)
- H1-6 (H1.6 linker histone, cluster member)
- HDAC7 (histone deacetylase 7)
- HFE (homeostatic iron regulator)
- HMGCS2 (3-hydroxy-3-methylglutaryl-CoA synthase 2)
- HROB (homologous recombination factor with OB-fold)
- IFI44 (interferon induced protein 44)
- IFNA8 (interferon alpha 8)
- IGKC (immunoglobulin kappa constant)
- KIF25 (kinesin family member 25)
- LARP7 (La ribonucleoprotein 7, transcriptional regulator)
- MAOA (monoamine oxidase A)
- MAP3K9 (mitogen-activated protein kinase kinase kinase 9)
- MMP27 (matrix metallopeptidase 27)
- MYRIP (myosin VIIA and Rab interacting protein)
- NFATC3 (nuclear factor of activated T cells 3)
- NPAP1 (nuclear pore associated protein 1)
- NUDCD3 (NudC domain containing 3)
- ODAM (odontogenic, ameloblast associated)
- OR2B6 (olfactory receptor family 2 subfamily B member 6)
- PCBP3 (poly(rC) binding protein 3)
- PCDHGA1 (protocadherin gamma subfamily A, 1)
- PDE4D (phosphodiesterase 4D)
- PIK3CG (phosphatidylinositol-4,5-bisphosphate 3-kinase catalytic subunit gamma)
- PLCB1 (phospholipase C beta 1)
- PLEKHA2 (pleckstrin homology domain containing A2)
- PNMA2 (PNMA family member 2)
- PRKCQ (protein kinase C theta)
- PTPRN2 (protein tyrosine phosphatase receptor type N2)
- RASGRF1 (Ras protein specific guanine nucleotide releasing factor 1)
- RYR2 (ryanodine receptor 2)
- SECTM1 (secreted and transmembrane 1)
- SETD1A (SET domain containing 1A, histone lysine methyltransferase)
- SIRT5 (sirtuin 5)
- SLC35D1 (solute carrier family 35 member D1)
- SLC7A11 (solute carrier family 7 member 11)
- SLITRK5 (SLIT and NTRK like family member 5)
- SOX15 (SRY-box transcription factor 15)
- SPAG6 (sperm associated antigen 6)
- SPEF1 (sperm flagellar and cilia associated 1)
- ST3GAL2 (ST3 beta-galactoside alpha-2,3-sialyltransferase 2)
- TAGLN3 (transgelin 3)
- TECPR2 (tectonin beta-propeller repeat containing 2)
- THY1 (Thy-1 cell surface antigen)
- TK2 (thymidine kinase 2)
- TPSAB1 (tryptase alpha/beta 1)
- TRPM3 (transient receptor potential cation channel subfamily M member 3)
- TXK (TXK tyrosine kinase)
- UBE2I (ubiquitin conjugating enzyme E2 I)
- UCP1 (uncoupling protein 1)
- VGF (VGF nerve growth factor inducible)
- ZSWIM1 (zinc finger SWIM-type containing 1)

Decreased expression (99):
PIM1, CLCN5, RCAN3, SKA1, LYL1, PLEKHO2, ROM1, LYZ, RHBDF2, UNC119, ARL15, SPTLC3, POLL, EXD3, FLRT3, MMP15, LIME1, CST6, PLEKHB1, TTC23, ADGRG2, SRGN, NBEAL2, RPL13P5, BAG4,
SLC38A12, JUNB, C2orf68, TFAP4, TOM1, ARHGDIB, MAP1S, RAD54L2, AFF4, GPX1, HOXC10, NSD1, FKBP5, LINC03124, HIVEP3, H2AC16, SDC3, TCP10L3, KRT83, CHAC1, MRPL44, METTL25B, HOXC8, SERPINA3, EFNA3,
SOX3, CLN6, S100A4, RAB3A, LLPH, ART1, KCNF1, NXPH4, HLA-J, CAMKV, PHF21A, MAP9, GEMIN8, FAM131A, STAG3L1, ZBTB6, TMEM209, BMP4, ONECUT2, PTPRG, ERMAP, EPHA2, SLC16A10, TRMT9B, AFAP1,
GNG4, GMPR, RNF39, FURIN, NPY5R, CD82, FGGY, SCMH1, DGAT1, LDHB, CWF19L1, HOXC5, MAP3K2, PCDHA6, SLC67A1-AS, CDKL3, UBXN6, VEGFB, IFT140, PTPRCAP, CCDC85C, FBXL6, VEZT, ADM
